Organism: Homo sapiens
Source: Enrichr library LINCS L1000 CRISPR KO Consensus Sigs
Set type: genes differentially expressed after knockdown, knockout, mutation or overexpression of the named gene
Resource: https://maayanlab.cloud/sigcom-lincs/#/Download

Up-regulated or higher (242):
ABCA1, ABLIM1, ACKR3, ADAM10, ADM, AGAP1, AGO3, AKAP8, AMIGO2, AMOTL2, ANKRD11, ANKRD12, AOX1, ARID5B, ATF3, ATP10B, ATP9A, AUTS2, BACH2, BAZ2B, BRD2, BRD4, BTG1, CALB1, CCL20,
CCN1, CCN3, CCNL1, CD38, CD55, CDH17, CDKN1A, CELF1, CHD4, CHGB, CLK4, CNR1, COPA, CREBBP, CRK, CTTN, CUX1, CXADR, CYP27B1, DAAM1, DCBLD2, DCP1A, DCT, DDIT3, DDX10,
DDX21, DEFA5, DKK1, DNAJB2, DNAJC2, DPP8, DST, DUSP10, DUSP4, EEF1D, EGR1, EIF2AK3, EIF2S3, EIF4G1, EIF5, EIF5B, ELF1, ELOB, EP300, EPB41L4B, ESF1, ETS1, FABP1, FAM13B, FBXL12,
FEZ1, FGF9, FHL2, FNDC3B, FOSB, FOSL1, FOXO1, FTH1, GAB2, GADD45A, GADD45B, GAPDH, GATA6, GBP2, GNA13, GNAS, GNG11, GNL2, GOLGA8A, GPA33, GPM6A, HBEGF, HIRA, HMBOX1, HMOX1,
IER2, IER5, IFI27, IFI44L, IFI6, IFRD1, IGF2BP2, IKBKE, INPP4B, INSM1, INSR, IRS1, IRS2, ITGA3, ITGA6, JMJD1C, JMJD6, KIF3B, KLF4, KLF5, KLF6, KLHL24, KRT23, KRT7, KRT81,
LAMC2, LGALS3BP, LIF, LPP, LRRFIP1, MAB21L1, MACF1, MAFG, MAGEA12, MAGEA3, MAGEA6, MAN2A1, MAVS, MCL1, MICAL2, MICAL3, MID1, MKNK2, MMP12, MPPED2, MS4A1, MYH9, NAA15, NAV2, NBPF10,
NCAM1, NEUROD1, NFAT5, NFKBIA, NOP2, NOP53, NRCAM, NRXN3, OLFM4, OSBPL10, OXTR, PAWR, PCDH9, PEG10, PFDN2, PICALM, PIEZO2, PLCB4, PMAIP1, POLG2, PPFIA1, PPP2R5E, PPP4R3A, PRAME, PRNP,
PTGER4, PTHLH, PUF60, RBM39, RBMS1, RELB, REV3L, RFTN1, RGS16, RLF, RND3, RPS27L, RRAGC, RSRC2, SAMD4A, SART1, SEC62, SEMA3C, SENP6, SERPINB2, SLC12A2, SLC26A3, SLC35D1, SLCO3A1, SNAI2,
SNX11, SORL1, SOX4, SPTBN1, SRSF10, SS18, STAP1, TAF1D, TENT5A, TGFBR3, THBS1, THOC2, THSD7A, TIMM22, TIMM9, TKTL1, TNFAIP3, TNFRSF10B, TNFRSF12A, TNFSF4, TOX3, TRIB3, TRIM44, TSC22D2, TTC17,
UGT2B17, UQCRH, USP47, USP7, USP9X, WASL, WSB1, ZBTB10, ZBTB35, ZBTB38, ZIC1, ZMAT3, ZNF160, ZNF281, ZNF654, ZNF91, ZNHIT6

Down-regulated or lower (247):
ABCC4 ABHD10 ACADM ACAT2 ADCY3 ADD3 AKAP7 AKR7A2 ALDH3A1 AMDHD2 ANKMY2 ANP32E ANPEP ANXA6 APOBEC3B AQP3 ARL3 ASF1B AURKB BGN BIN1 BIRC5 CA2 CALR CBR3
CBR4 CCNA2 CCNB2 CCNE2 CD74 CDCA3 CDCA4 CDK1 CDKN2C CDT1 CEBPA CENPU CETN2 CFI CHMP6 CIT CKLF CMTM6 COL6A2 CPVL CRABP2 CRIP2 CST3 CSTA CTSO
CXCL14 CYBA CYP1B1 DALRD3 DAPK1 DCK DCXR DHCR24 DLGAP5 DPYSL2 DTL EAPP ECI2 EEF1A2 EIF4EBP1 ELK3 ELN ELOVL6 ENPP2 ENPP4 FABP5 FADS1 FADS2 FANCG FASN
FBLN1 FGFR3 FOXM1 FRZB FTO FXYD2 GAS1 GCHFR GINS1 GINS2 GLO1 GNG10 GOLM1 GPX1 GPX3 GRAMD1C HADH HMMR HPF1 HSD17B8 HSDL2 IDH2 IDI1 IFITM2 IMPA2
INPP5F INSIG1 ISOC1 KIF11 KIF20A KLHDC3 LACTB2 LAMP5 LBR LCN2 LDB2 LPAR1 LRRC17 LSM2 LTF LYPD1 LYZ MAD2L1 MAT2B MB MBOAT7 MCM2 MCM5 MCM6 MDFIC
MDK MLF1 MMD MSMO1 MXRA8 MYBL2 NAE1 NDFIP1 NDN NEIL3 NHERF1 NPTX2 NPY NPY1R NQO2 NRGN NT5DC2 NUDT1 NUSAP1 OIP5 P3H2 PAFAH1B3 PBK PCNA PCOLCE
PCSK1N PDGFRL PDLIM3 PDZK1 PGAM1 PGD PHGDH PIMREG PITX1 PKM PLGRKT PLK1 PLPP3 POLD1 POLE2 PPP1R1A PPP1R3C PRDX3 PRIM1 PRKAR2B PRKD3 PSIP1 PSPH PSRC1 PXMP2
RAB13 RACGAP1 RAD51AP1 RBM47 RBP1 RCN3 RMI1 RNASEH2A RPA3 RPL39L RRM2 RUVBL1 SCD SDC2 SELENOP SERPINB3 SERPINB6 SERPINI1 SIRT3 SIX1 SLC1A1 SLC2A4RG SLURP1 SMCO4 SNRNP25
SNX10 SORBS3 SPA17 SPAG5 SPARC SPC25 SPCS3 SPINK5 SPRY1 SRGN STEAP1 STMN1 SUB1 TBC1D9 TCAP TCEAL9 TCFL5 TECR TFPI THY1 TK1 TM4SF1 TM7SF2 TMEM106C TMEM109
TMEM38B TMPO TMSB15A TMT1A TNFAIP6 TNNI2 TNNT1 TOP2A TPM2 TPSAB1 TPSB2 TRMT5 TSPAN13 TSPAN6 TTN TUBA1A TWF2 UBE2N VWA1 WFDC2 WNT5A ZDHHC4

Gene list: RPL13
